Gene set: dichlorodiamine-platinum
Species: Homo sapiens
Database: Harmonizome dataset LINCS L1000 CMAP Chemical Perturbation Consensus Signatures
Set type: small molecule perturbation
Association: gene-small molecule associations by differential expression of gene following small molecule perturbation
Measurement: gene expression by L1000 assay

Decreased expression (3):
ZNF586, ZNF134, MAP7
